AD-58-PW17_0.1uM
Homo sapiens, Harmonizome dataset NIBR DRUG-seq U2OS MoA Box Gene Expression Profiles

Dose=0.1uM, Epothilone B, Apoptosis Inducers;Microtubule-Stabilizing Agents;Antimitotic Drugs targeting TUBB (Novartis, 448013)

Link: https://pubchem.ncbi.nlm.nih.gov/compound/448013
Set type: drug perturbation
Association: gene-drug perturbation associations by differential expression of gene following drug perturbation
Measurement: gene expression by RNA-seq

Increased expression (260):
MT2A, TIMP1, SDC4, PFN1, POTEF, FAU, ATP6V0B, RPL23, TAGLN, TGM2, CD63, PTTG1, PSMB3, KRT18, TUBA1B, HRNR, RHOC, UPP1, OCIAD2, TIMM13, RPL8, COTL1, CCNB1, HSPA8, SMAGP,
RPL15, TPI1, NOP16, SSR3, RNF181, HSP90AB1, CDC20, MRPL52, DYNLL1, ARPC4-TTLL3, ARFGAP1, BIRC5, KISS1, GSTP1, RPS2, RPL37, RPL19, RPS17, CCT5, RPS9, TUBB4B, RPS10, NME1, LINC02762, RPSA,
RPS19BP1, PUF60, TMBIM6, LDHA, EIF3K, APRT, IMP4, ATP5MC1, TM4SF1, ITPA, NDUFB9, EIF6, PSMA7, ATP5MC3, PPIF, TIMM10, MT1E, AIMP2, MRPS34, CSF3, VGF, PHLDA2, GSTO1, SERF2, PPP1R14B,
RPL11, PFDN2, LGALS1, RUVBL2, TMEM147, SLC7A5, S100A9, IRAK1, DMBT1, PSMB1, GADD45GIP1, RPL29, MRPL13, CDC42, RAN, LBHD1, GPATCH4, INSL4, TXNL4A, TOMM40, BCL2A1, PSMB7, BCAP31, MRTO4, CDCA8,
RANGAP1, PLAUR, PPM1F, QSOX1, COX5B, CCT3, RPL28, CTTN, KIFC3, MRPL41, RACK1, LSM7, DNAJA1, UBE2S, NDUFB11, MAP2K3, RNF145, MAPKAPK3, CCNI, NLRP3, RPL38, AEN, MTCH1, PNO1, SPNS1,
RNF7, EPHA2, E2F4, AUP1, RPS12, RPS13, SYNGR2, MYEOV, CKS2, BOLA2B, POLR2G, RPL10A, HNRNPAB, MDH2, TMED3, ADRM1, CIAO2B, PSMA5, CLIC1, EMC6, RPS19, PSMB4, RPS8, DCTPP1, TPX2,
C8orf33, PXDN, DYNLL2, RPL7A, PSMB2, SLC25A21, PIM3, CNIH4, C5orf46, PTRH2, PSMG4, ETV5, MT1H, CSNK2B, RBM42, FOSB, RNASE1, RPL4, B4GALT2, POLR2C, PPP1R18, RSL24D1, MYL9, SMIM12, TMEM171,
RPL12, GRWD1, YWHAB, RPL26, PRMT1, TOMM34, FOXD1, G0S2, LDHB, CLMB, SLC20A1, IL24, TMSB10, RSL1D1, COX19, EXTL3, EIF1, EFHD2, RPS21, RPS27A, PRELID1, MRPS2, RPL30, IL11, CORO7-PAM16,
TMX2, TRPM2, EHD1, SCARF1, BRIX1, EIF4EBP1, WDR74, RFTN1, SNRPD2, RPS23, PLK1, RHOF, SSR4, RPS15, ATF4, IL1A, PYCR1, EBNA1BP2, PPIB, CAPN15, ECD, ETV4, EMC1, SPHK1, PIMREG,
NANS, RPL27A, SLC3A2, UQCRQ, TSPO, LRFN4, OSER1, CCDC85C, DNPEP, POLR3H, POP7, NDUFB8, RNASE7, RBM14-RBM4, NDUFS6, KNSTRN, SFT2D1, ENO1, KLF16, AREG, MYL12A, ITGA3, CAP1, CANT1, SCG5,
SEC61B, CCT6A, EIF3D, ITGB5, NDUFA6, GAST, SNRPD3, COX4I1, FBL, MRPS23

Decreased expression (246):
DHRS2, JUND, UBE2C, EDN2, HSPA1A, CPA4, TUBB, TRIR, PMEPA1, TOP2A, MAGED1, GABARAP, UBC, TMSB4X, SMIM29, CLU, MCM6, CSDC2, BMP4, GSN, CALM2, PLCXD1, TPM1, HSD17B4, EEF1A2,
C19orf81, THEM6, RRM2, ARHGEF40, GSDMD, CLPTM1L, PRPF8, AHNAK2, SLC29A1, HNRNPDL, MAB21L4, FOXS1, CNPY4, IDH2, LAMA5, GADD45B, MYL6, GTPBP3, EHD2, FTL, MCM3, ARL4C, CARHSP1, FIS1, MCM5,
MAGED4B, TLN1, CCDC12, JPT1, PYGO2, HNRNPA2B1, SCD, E2F1, SMAD6, MINDY4, PDLIM1, UBL4A, FLOT2, CDCA3, UCP2, TMEM37, PTOV1, TK1, NCSTN, SLC33A2, CD70, FADS2, CENPM, GSTM4, TCF19,
ARID1A, KRT8, MCAM, MDK, TP53I11, SERPINH1, AKIP1, MFAP2, GINS2, TUBA1C, PAQR4, FDXR, CDK1, NIPSNAP1, NCAPH2, ORAI1, CBX4, SENP1, RAD9A, C1orf198, MMP24, JADE1, DDIT4, CCT7, WDR76,
RBM5, VPS25, BEX3, CACFD1, NDUFB10, POLR2E, CDC6, TFDP1, GNAS, TP73, AP1M2, GAMT, TUFT1, SAC3D1, KPNA2, CHD4, SPACA6, PLCD1, RBFOX2, TRIM16, SNRPN, HDLBP, RPN1, PLEKHG3, PCLAF,
ARF3, TPGS1, NDN, NCKIPSD, TRIM5, UBA1, ERG28, ZFPL1, SOCS1, MELK, TECR, SLC38A2, CCDC167, RAB4A, ID1, VPS72, TMEM132A, HAGHL, DNAJB2, PHLDA3, RNF187, P4HA2, ESYT1, MCM4, FZR1,
HIRIP3, ARFGAP3, TMEM9, TEF, SREBF1, NFKBIA, INTS5, CLSPN, PHGDH, CRIP2, TSEN34, MCM7, NINJ1, GALK1, EFNA4, PEX11B, RBL1, ZNF467, KRT80, APLP2, MXD3, ROGDI, CAPN5, APLP1, TIMP2,
MXD4, ADGRG1, VAMP2, F2R, PLXNB2, PITPNB, FBXO5, REEP2, RUVBL1, CNFN, IMPA2, AP5B1, ASF1B, TRRAP, MYH9, MANBA, LYPLA2, NXT1, SSC4D, RRM1, RHOBTB3, MED25, A1BG, RFC2, NPPC,
NFATC2IP, IER5, KEAP1, FGF21, INPP5J, HMX2, DNAJB1, NEURL1B, PMM1, MAP2K2, ZNF579, FBXO2, SLC44A1, BCAR1, GLIPR2, TNFSF9, FBXL15, HRCT1, LRRN1, C1QL1, KANK2, CXCL14, FHL2, ASS1, FAM47E-STBD1,
SERPINE1, GPR162, DEPP1, ITGA7, GAS6, ASIC1, SDC3, WFS1, LRIG1, SDF4, CDKN1C, SPSB3, TTYH1, PIAS4, FEN1, CCND3, TYMS, GKN1, NEDD9, STMN1, RASA4B
